Organism: Homo sapiens
Source: Harmonizome dataset Tahoe Therapeutics Tahoe 100M Perturbation Atlas
Set type: drug perturbation
Association: gene-drug perturbation associations by differential expression of gene following drug perturbation
Measurement: gene expression by RNA-seq

Increased expression (100):
- PDE4D (phosphodiesterase 4D)
- ERO1A (endoplasmic reticulum oxidoreductase 1 alpha)
- IGFBP5 (insulin like growth factor binding protein 5)
- GAPDH (glyceraldehyde-3-phosphate dehydrogenase)
- EGFR (epidermal growth factor receptor)
- MYOF (myoferlin)
- RNF213 (ring finger protein 213)
- GPRC5A (G protein-coupled receptor class C group 5 member A)
- NR3C1 (nuclear receptor subfamily 3 group C member 1)
- PM20D1 (peptidase M20 domain containing 1)
- DSPP (dentin sialophosphoprotein)
- HSP90B1 (heat shock protein 90 beta family member 1)
- GRAMD1B (GRAM domain containing 1B)
- IGFBP3 (insulin like growth factor binding protein 3)
- FNDC3B (fibronectin type III domain containing 3B)
- LIMCH1 (LIM and calponin homology domains 1)
- ARIH1 (ariadne RBR E3 ubiquitin protein ligase 1)
- ELL2 (elongation factor for RNA polymerase II 2)
- HSPA8 (heat shock protein family A (Hsp70) member 8)
- PABPC1 (poly(A) binding protein cytoplasmic 1)
- EIF2AK2 (eukaryotic translation initiation factor 2 alpha kinase 2)
- FTH1 (ferritin heavy chain 1)
- HSP90AA1 (heat shock protein 90 alpha family class A member 1)
- CABLES1 (Cdk5 and Abl enzyme substrate 1)
- SEMA3C (semaphorin 3C)
- IRS2 (insulin receptor substrate 2)
- GNPDA1 (glucosamine-6-phosphate deaminase 1)
- CPE (carboxypeptidase E)
- LANCL1 (LanC like glutathione S-transferase 1)
- KRT18 (keratin 18)
- CCSER1 (coiled-coil serine rich protein 1)
- HIVEP2 (HIVEP zinc finger 2)
- DSCAM (DS cell adhesion molecule)
- LOC112694756 (uncharaterized LOC112694756)
- HNRNPA1 (heterogeneous nuclear ribonucleoprotein A1)
- MAP7 (microtubule associated protein 7)
- HSP90AB1 (heat shock protein 90 alpha family class B member 1)
- ENO1 (enolase 1)
- RAD51B (RAD51 paralog B)
- IMMP2L (inner mitochondrial membrane peptidase subunit 2)
- PLOD2 (procollagen-lysine,2-oxoglutarate 5-dioxygenase 2)
- AHR (aryl hydrocarbon receptor)
- ZSWIM6 (zinc finger SWIM-type containing 6)
- YBX3 (Y-box binding protein 3)
- PTPRD (protein tyrosine phosphatase receptor type D)
- EGLN3 (egl-9 family hypoxia inducible factor 3)
- NR4A3 (nuclear receptor subfamily 4 group A member 3)
- FAM13A (family with sequence similarity 13 member A)
- STAT1 (signal transducer and activator of transcription 1)
- OAS3 (2'-5'-oligoadenylate synthetase 3)
- CP (ceruloplasmin)
- IGF1R (insulin like growth factor 1 receptor)
- HOMER1 (homer scaffold protein 1)
- DST (dystonin)
- MX1 (MX dynamin like GTPase 1)
- FAM107B (family with sequence similarity 107 member B)
- PPP1R15A (protein phosphatase 1 regulatory subunit 15A)
- TBC1D22A (TBC1 domain family member 22A)
- ARRDC3 (arrestin domain containing 3)
- CANX (calnexin)
- KIAA1217 (KIAA1217)
- GBE1 (1,4-alpha-glucan branching enzyme 1)
- TANC2 (tetratricopeptide repeat, ankyrin repeat and coiled-coil containing 2)
- EYA2 (EYA transcriptional coactivator and phosphatase 2)
- DTNB (dystrobrevin beta)
- CRIM1 (cysteine rich transmembrane BMP regulator 1)
- AGAP1 (ArfGAP with GTPase domain, ankyrin repeat and PH domain 1)
- MYH9 (myosin heavy chain 9)
- WWOX (WW domain containing oxidoreductase)
- HYOU1 (hypoxia up-regulated 1)
- STAT3 (signal transducer and activator of transcription 3)
- NAALADL2 (N-acetylated alpha-linked acidic dipeptidase like 2)
- APP (amyloid beta precursor protein)
- KYNU (kynureninase)
- SRRM2 (serine/arginine repetitive matrix 2)
- TRIO (trio Rho guanine nucleotide exchange factor)
- ADAM9 (ADAM metallopeptidase domain 9)
- PGK1 (phosphoglycerate kinase 1)
- TTC39C (tetratricopeptide repeat domain 39C)
- RPS4X (ribosomal protein S4 X-linked)
- TPI1 (triosephosphate isomerase 1)
- ANGPTL4 (angiopoietin like 4)
- NAP1L1 (nucleosome assembly protein 1 like 1)
- EPAS1 (endothelial PAS domain protein 1)
- ATF6 (activating transcription factor 6)
- GABARAPL1 (GABA type A receptor associated protein like 1)
- NPM1 (nucleophosmin 1)
- ARHGEF38 (Rho guanine nucleotide exchange factor 38)
- NFKB1 (nuclear factor kappa B subunit 1)
- DNASE1 (deoxyribonuclease 1)
- OAS2 (2'-5'-oligoadenylate synthetase 2)
- GCLC (glutamate-cysteine ligase catalytic subunit)
- EIF4G1 (eukaryotic translation initiation factor 4 gamma 1)
- PFKFB3 (6-phosphofructo-2-kinase/fructose-2,6-biphosphatase 3)
- LDHA (lactate dehydrogenase A)
- BNIP3L (BCL2 interacting protein 3 like)
- CABIN1 (calcineurin binding protein 1)
- TUFT1 (tuftelin 1)
- ATP1B3 (ATPase Na+/K+ transporting subunit beta 3)
- SMAD3 (SMAD family member 3)

Decreased expression (100):
- LAMC2 (laminin subunit gamma 2)
- TMSB10 (thymosin beta 10)
- PHLDA1 (pleckstrin homology like domain family A member 1)
- FTL (ferritin light chain)
- PTPRM (protein tyrosine phosphatase receptor type M)
- LAMA4 (laminin subunit alpha 4)
- ACTG1 (actin gamma 1)
- THSD4 (thrombospondin type 1 domain containing 4)
- NDRG1 (N-myc downstream regulated 1)
- RICTOR (RPTOR independent companion of MTOR complex 2)
- CD55 (CD55 molecule (Cromer blood group))
- CYP1B1 (cytochrome P450 family 1 subfamily B member 1)
- STC1 (stanniocalcin 1)
- AKR1C1 (aldo-keto reductase family 1 member C1)
- OSMR (oncostatin M receptor)
- ITGB1 (integrin subunit beta 1)
- TPT1 (tumor protein, translationally-controlled 1)
- PTPN12 (protein tyrosine phosphatase non-receptor type 12)
- EGR1 (early growth response 1)
- MCTP1 (multiple C2 and transmembrane domain containing 1)
- SHANK2 (SH3 and multiple ankyrin repeat domains 2)
- LAMB3 (laminin subunit beta 3)
- PTGS2 (prostaglandin-endoperoxide synthase 2)
- PATJ (PATJ crumbs cell polarity complex component)
- MT2A (metallothionein 2A)
- ABLIM1 (actin binding LIM protein 1)
- ASPH (aspartate beta-hydroxylase)
- CDCP1 (CUB domain containing protein 1)
- SCEL (sciellin)
- PRRC2C (proline rich coiled-coil 2C)
- BRWD1 (bromodomain and WD repeat domain containing 1)
- TMEM165 (transmembrane protein 165)
- LRRFIP1 (LRR binding FLII interacting protein 1)
- GSK3B (glycogen synthase kinase 3 beta)
- RPS25 (ribosomal protein S25)
- MYL12A (myosin light chain 12A)
- FBXO11 (F-box protein 11)
- RAB10 (RAB10, member RAS oncogene family)
- H1-0 (H1.0 linker histone)
- S100A11 (S100 calcium binding protein A11)
- PRDX1 (peroxiredoxin 1)
- PITPNC1 (phosphatidylinositol transfer protein cytoplasmic 1)
- HMGA1 (high mobility group AT-hook 1)
- WASF2 (WASP family member 2)
- RBPJ (recombination signal binding protein for immunoglobulin kappa J region)
- RPL37A (ribosomal protein L37a)
- MCL1 (MCL1 apoptosis regulator, BCL2 family member)
- CBL (Cbl proto-oncogene)
- CAMTA1 (calmodulin binding transcription activator 1)
- TXNRD1 (thioredoxin reductase 1)
- LPP (LIM domain containing preferred translocation partner in lipoma)
- NABP1 (nucleic acid binding protein 1)
- S100A10 (S100 calcium binding protein A10)
- RIN2 (Ras and Rab interactor 2)
- RAPGEF2 (Rap guanine nucleotide exchange factor 2)
- MAP3K20 (mitogen-activated protein kinase kinase kinase 20)
- RPL35A (ribosomal protein L35a)
- ATG7 (autophagy related 7)
- ABCC2 (ATP binding cassette subfamily C member 2)
- SRGAP1 (SLIT-ROBO Rho GTPase activating protein 1)
- MYO1D (myosin ID)
- ZMYM2 (zinc finger MYM-type containing 2)
- RPS24 (ribosomal protein S24)
- SEC31A (SEC31 homolog A, COPII component)
- CALM1 (calmodulin 1)
- BIRC6 (baculoviral IAP repeat containing 6)
- KLF5 (KLF transcription factor 5)
- ANKHD1 (ankyrin repeat and KH domain containing 1)
- TBC1D8 (TBC1 domain family member 8)
- MAML3 (mastermind like transcriptional coactivator 3)
- POTEF (POTE ankyrin domain family member F)
- CXCL8 (C-X-C motif chemokine ligand 8)
- MARK3 (microtubule affinity regulating kinase 3)
- RASA2 (RAS p21 protein activator 2)
- USP34 (ubiquitin specific peptidase 34)
- SPIRE1 (spire type actin nucleation factor 1)
- PERP (p53 apoptosis effector related to PMP22)
- SOD2 (superoxide dismutase 2)
- RPL31 (ribosomal protein L31)
- GULP1 (GULP PTB domain containing engulfment adaptor 1)
- BLZF1 (basic leucine zipper nuclear factor 1)
- RAB1A (RAB1A, member RAS oncogene family)
- IER3 (immediate early response 3)
- AHNAK (AHNAK nucleoprotein)
- UBE2D3 (ubiquitin conjugating enzyme E2 D3)
- RCOR1 (REST corepressor 1)
- AKAP13 (A-kinase anchoring protein 13)
- SLC38A2 (solute carrier family 38 member 2)
- ASH1L (ASH1 like histone lysine methyltransferase)
- CCNI (cyclin I)
- RPS3 (ribosomal protein S3)
- DIP2B (DIP2 acetate--CoA ligase B (putative))
- PTPRJ (protein tyrosine phosphatase receptor type J)
- SERPINB1 (serpin family B member 1)
- DSG2 (desmoglein 2)
- ARPC2 (actin related protein 2/3 complex subunit 2)
- NDE1 (nudE neurodevelopment protein 1)
- MAP4K3 (mitogen-activated protein kinase kinase kinase kinase 3)
- CAP1 (cyclase associated actin cytoskeleton regulatory protein 1)
- ADGRF1 (adhesion G protein-coupled receptor F1)

Gene set: Elimusertib hydrochloride_NCI-H1573
Elimusertib hydrochloride perturbation in NCI-H1573 cell line (Tahoe Therapeutics)
